Organism: Homo sapiens
Source: Enrichr library Kinase Perturbations from GEO
Set type: genes differentially expressed after knockdown, knockout, mutation or overexpression of the named gene
Resource: http://www.ncbi.nlm.nih.gov/geo/

Up-regulated or higher (300):
AARS1 ACAP1 ACO2 ACOT2 ACTR5 AGPAT3 AIMP2 AKAP1 AKR1E2 ALDH1L2 ALG10 AMOTL2 ANKH ANTXR2 ARHGAP6 ARID5A ARL15 ATP10A ATP5F1B ATP5PD ATP6AP2 ATP6V0B ATP6V1F ATXN2L AVPI1
B2M BAG2 BBX BCAS3 BGN BMP4 BOD1 BORCS7 BRD3 BRK1 BYSL C1QBP C5orf15 C8orf76 CAV1 CCN2 CCND1 CD38 CD82 CDK13 CDKN2B CENPV CHCHD10 CHMP2B CIAO2B
CISD1 COL4A5 COMMD1 COMTD1 COQ5 COX18 COX6A1 CP CPE CRYZ CSF1 CSTB CXorf38 CYC1 DAP DAZAP2 DEGS1 DENND5B DERL1 DGKK DNAJC13 DNAJC15 DOCK1 DSE DUSP4
DVL2 EEF1E1 EFTUD2 EID1 EIF1B EIF3B EIF3D EIF3G EIF4A1 EIF5A ENPP4 ENPP5 EPDR1 ETFB ETV6 EVL FBXL6 FOXK2 FOXQ1 FTH1 FTL GAA GABARAPL1 GATM GET3
GFUS GNAI1 GNG12 GOSR1 GOT1 GPC1 GPS1 GRB2 GYG1 HACD2 HAX1 HCCS HERPUD1 HINT1 HTRA2 IDH3G IGFBP4 ISOC1 JDP2 KNDC1 KRT18 KRT7 KRTCAP2 LAP3 LAPTM4B
LARP1 LATS1 LBH LEPROTL1 LGALS1 LGALS3 LHFPL2 LONP1 LRP12 LRRC59 LYRM4 LYST MACROH2A1 MAF1 MAFF MAN2A1 MB21D2 MDH2 ME1 MED13 MED30 METTL1 MMD MRPL12 MRPL13
MRPL20 MRPL45 MRPS17 MRPS18A MRPS30 MRPS7 MRTFA MTHFD1L MYBBP1A MYC NAA38 NAPA NAT9 NDRG1 NDUFA1 NFE2L1 NFKB1 NME1 NME2 NOL11 NPLOC4 NR2F1 NRG2 NRN1 NT5DC3
NUP62 OSBPL2 OSBPL7 OSGIN1 PAK1IP1 PCBP2 PCK2 PFKM PFN1 PGAM1 PGK1 PHF23 PHF7 PHGDH PIGB PLA2G12A PLAAT3 PLSCR3 PLVAP PNPLA3 POFUT2 POGK POLK POLR2C PPP1R15A
PRELID1 PRMT2 PRMT3 PRMT5 PRPF8 PRPS1 PRPSAP1 PSMB5 PSMB6 PSMB7 PSPH RAB34 RAB3GAP1 RABIF RANBP1 RAP1GAP2 REXO2 RP9 RPL10 RPL14 RPL19 RPL28 RPL38 RPL8 SARS1
SAT1 SCARA3 SCARB2 SCRIB SDHC SERPINB6 SERPINH1 SERTAD2 SFT2D1 SFT2D2 SFXN1 SGPP1 SIRT7 SKI SLC2A1 SLC35B1 SLC35D1 SLC38A10 SLC3A2 SLC48A1 SLC6A9 SLCO3A1 SMAD5 SMDT1 SNX20
SOAT2 SOCS4 SOX11 SP2 SPARC SQSTM1 SRR STARD3NL STAT5B TAMALIN TBCA TBCD TELO2 TENT4A TFAP4 TIGD2 TIMM13 TIMM23 TINAGL1 TINF2 TMEM106A TMEM147 TMEM151A TMEM165 TMEM176A
TMEM176B TMEM256 TOB2 TOM1 TPST2 TRAPPC10 TRIB3 TRMT1 TSC22D3 TTC23 TTC4 TXNDC5 UBALD2 UBE2M UGT2B10 UQCRQ VIM WARS1 WASHC5 WLS WWTR1 YIF1B YWHAE ZBTB18 ZNF707

Down-regulated or lower (300):
CD81 SPRY1 MCFD2 MEGF6 DYNLRB1 RDH10 SLC44A2 GATAD2A DPY19L4 ENTPD3 ID2 ILK TMC4 DSTN RPLP2 ATP5MK TUBGCP4 KCNQ1 SAP18 SERINC2 B3GNT1 PRDM2 BAG1 HPF1 ABHD17A
PCGF6 PFN2 HM13 TGFBR1 BLOC1S6 CSTPP1 DDX6 NOP10 EHD4 UBXN1 LAPTM4A COL7A1 TPRA1 ZC3H4 SPTAN1 SET NEMP1 CRYBG2 OSER1 NCKAP1 ATP2C2 BUB1 RBM26 TEAD3 TJP2
SLC2A8 NSD2 PRSS22 PUM2 MFHAS1 USP11 RNF128 KCMF1 SNRNP200 ROMO1 NNAT HSPB1 SUOX POLR1H ADH5 CLIC3 SDCBP2 ATP5MF SERF2 BCKDHB CLDN7 IFNLR1 WDR11 EPCAM RPL22
PATJ BACE1 ZBTB3 AMIGO1 IER3 RAB11FIP5 DDR1 PERP SERPINB2 PSMA3 IMPDH2 IL24 MLH3 SGSH CLDN6 TMEM87A DRAP1 DDAH2 NTAN1 LDLRAP1 CIZ1 THAP3 PSKH1 KIAA1143 CADM1
CHMP4B KLK8 GPSM3 MAPK13 ABTB3 ARPC3 SMAGP B4GALT1 EFEMP2 IFFO1 NR2C1 RPRD1B EPHB2 PADI3 PLA2G4B SAMHD1 ZNF362 PEDS1 THBD RAB10 SPTBN2 TKFC CAPN2 SSH3 SPINT1
SHISA5 GPA33 TBC1D22B STAT6 S100A14 ENTPD2 CIAO1 MAP2K4 GNG10 SYT8 SELENON ERGIC3 ANKRD12 TPRG1L CBFA2T2 DUSP1 MCM2 DCTN3 DCXR HSD17B14 NALCN RALGAPA2 CEP41 POLE3 PDE5A
PLAG1 TSPAN1 KYAT1 SLCO4A1 TGIF2 TOMM34 PEX10 TAF4 PHLDA1 PAK6 CCNF EZR MAPRE1 STIL CNN2 ACSS2 COX7A2L EED PPP3CB ROM1 PARD6B VWA8 ZFP37 ARL3 ERMARD
VCP ACTN1 PRSS27 PAQR5 GRTP1 PYGB TM9SF3 SELENOM VARS2 NADSYN1 USF2 SACK1D PDLIM2 RAB25 EZH2 CDC25B SMOX UBE2R2 YWHAB UBE2C MAL NPNT PADI4 RAB2A PLA2G15
PDIA6 CRLF1 EPS15 TRAPPC2 SETD2 CLDN3 LSM14B RPIA EPB41L1 IFT70A IGF1R COXFA4 SHTN1 PTPRF WFDC2 PRRX2 MTG1 HTRA1 RRP8 GOLGA2 TBC1D10C ANKRD16 PSMA7 CMTM8 GSTP1
DIPK1B MCAM DECR1 HSPA8 VAV3 PXDN SERPINA10 ARHGAP21 TNFAIP3 BCL2L11 SLC37A4 PSMD8 UBAP1 SRP14 CDC42EP3 ZNF266 APRT SRF DOCK5 FKBP1B NR4A1 HSD3B7 AEBP2 PRDX5 KMT2E
PHF20 PFKFB4 ZNF217 AIF1L GM2A IL4R DCAF10 EMP2 TSLIG3B AP1M2 CLCC1 PPDPF COTL1 BLCAP PIBF1 CAMK2N1 MEX3A APLP2 COMT MMP14 PPP1CA RNF34 ACTN4 RPL31 LOC102288414
STXBP2 GSTM1 RPP25L TNNT3 TSPAN3 CRIP1 FOSL2 PLAU EML3 PXDC1 VPS16 ARMC1 STK38L UBA7 SLC35E4 RBPJ SMU1 RNF39 TOP1 ABCC4 UPK3BL1 DBNDD1 CTSZ IST1 FAABTP

Gene list: MAP2K4_knockdown_62_GSE19091
Study: GSE19091
